Gene list: CRCGN015_MCF10A.WT.HP_24H:G21
Species: Homo sapiens
Database: Harmonizome dataset Carcinogenome Chemical Perturbation Carcinogenicity Signatures
Description: 2,4-dinitrotoluene 11.0 um perturbation at 24 h in MCF10A.WT.HP (Carcinogenome)
Set type: small molecule perturbation
Association: gene-small molecule perturbation associations by differential expression of gene following small molecule perturbation
Measurement: gene expression by L1000 assay

Increased expression (12):
- FGFR4 (fibroblast growth factor receptor 4)
- PEX11A (peroxisomal biogenesis factor 11 alpha)
- ABHD6 (abhydrolase domain containing 6, acylglycerol lipase)
- ST3GAL5 (ST3 beta-galactoside alpha-2,3-sialyltransferase 5)
- MAMLD1 (mastermind like domain containing 1)
- DNASE1L3 (deoxyribonuclease 1L3)
- COL4A1 (collagen type IV alpha 1 chain)
- PACSIN3 (protein kinase C and casein kinase substrate in neurons 3)
- COMP (cartilage oligomeric matrix protein)
- PEG3 (paternally expressed 3)
- CXCL12 (C-X-C motif chemokine ligand 12)
- KRT81 (keratin 81)

Decreased expression (19):
KIF20A, PCNA, ACOT9, TRAPPC3, VPS28, PANK2, MRPS15, POLA1, TMEM230, NSFL1C, SNRPB2, PLBD1, MEAF6, LOC127933115, SV2C, APOO, DUSP6, ARAP3, TIMP1
